BRD-A11702965_230752_PC3_24.0_h_10.0_um
Homo sapiens, Harmonizome dataset LINCS L1000 CMAP Signatures of Differentially Expressed Genes for Small Molecules

Set type: small molecule perturbation
Association: gene-small molecule associations by differential expression of gene following small molecule perturbation
Measurement: gene expression by L1000 assay

Increased expression (105):
SLC38A1 IGFBP5 SELENBP1 HBB TYROBP ADD3 IL7R PCK1 INSM1 GAS6 ZDHHC4 LUM COL4A5 CPM TARP 1060P11.3 CCL2 IDO1 LAMP3 IFITM1 VTCN1 CHGB KCNJ2 IGFBP2 LITAF
RFTN1 PGGHG GNLY TRD MAGEA3 EFEMP1 PLD3 ITGB7 SERPINA1 MAN1A1 SLC6A8 CXCL9 CLC STC1 GPM6A SULF1 TGFBI CYBRD1 BEX4 FARP1 THY1 TRDV3 TRIM2 EIF5A PLVAP
MT1F BLNK CXCR4 DSE PDGFRA GPNMB DCN MMP9 PCSK1 ENPP4 CPE ALDOB ORM1 EFHD1 VNN1 CBS IL1R1 CD3D CADM1 ISYNA1 IGL SERPING1 NELL2 ENSA MCCC2
BSG DENND1B RGS5 ITM2C EPB41L3 TGFB1 TMSB15A CCL5 NTS RCBTB2 SEMA3C GUK1 CPB1 ITGAV UGP2 AIDA CD302 HLA-DQA1 PBX3 TRBC1 IGFBP7 PRKAR2B SDC2 CD9 CP
ERAP1 MAN1C1 DKK3 MAGEA6 RCAN2

Decreased expression (137):
- MYBPC1 (myosin binding protein C1)
- SNAPC1 (small nuclear RNA activating complex polypeptide 1)
- CHERP (calcium homeostasis endoplasmic reticulum protein)
- NRIP1 (nuclear receptor interacting protein 1)
- RIT1 (Ras like without CAAX 1)
- HMGCS1 (3-hydroxy-3-methylglutaryl-CoA synthase 1)
- MAP3K4 (mitogen-activated protein kinase kinase kinase 4)
- DUSP4 (dual specificity phosphatase 4)
- SOX4 (SRY-box transcription factor 4)
- FABP7 (fatty acid binding protein 7)
- RAE1 (ribonucleic acid export 1)
- MGAT2 (alpha-1,6-mannosyl-glycoprotein 2-beta-N-acetylglucosaminyltransferase)
- NOTCH2 (notch receptor 2)
- EHD1 (EH domain containing 1)
- GLOD4 (glyoxalase domain containing 4)
- MAP4K4 (mitogen-activated protein kinase kinase kinase kinase 4)
- CREBBP (CREB binding lysine acetyltransferase)
- CDC25B (cell division cycle 25B)
- RPL27A (ribosomal protein L27a)
- WEE1 (WEE1 G2 checkpoint kinase)
- TIPARP (TCDD inducible poly(ADP-ribose) polymerase)
- NUP62 (nucleoporin 62)
- SCEL (sciellin)
- EFNB2 (ephrin B2)
- PLK1 (polo like kinase 1)
- WIPF2 (WAS/WASL interacting protein family member 2)
- TIPIN (TIMELESS interacting protein)
- MAX (MYC associated transcriptional regulator X)
- PSMC6 (proteasome 26S subunit, ATPase 6)
- USP22 (ubiquitin specific peptidase 22)
- ALDH3A1 (aldehyde dehydrogenase 3 family member A1)
- DNAJB1 (DnaJ heat shock protein family (Hsp40) member B1)
- CCNB2 (cyclin B2)
- TNPO1 (transportin 1)
- TSPAN14 (tetraspanin 14)
- KLK6 (kallikrein related peptidase 6)
- IGFBP4 (insulin like growth factor binding protein 4)
- PCLAF (PCNA clamp associated factor)
- ARIH1 (ariadne RBR E3 ubiquitin protein ligase 1)
- VCPKMT (valosin containing protein lysine methyltransferase)
- KDM2A (lysine demethylase 2A)
- TBC1D4 (TBC1 domain family member 4)
- RTRAF (RNA transcription, translation and transport factor)
- PROM1 (prominin 1)
- MYC (MYC proto-oncogene, bHLH transcription factor)
- NGDN (neuroguidin)
- S100A9 (S100 calcium binding protein A9)
- CALM1 (calmodulin 1)
- PFKP (phosphofructokinase, platelet)
- ARF6 (ARF GTPase 6)
- BAG3 (BAG cochaperone 3)
- CRK (CRK proto-oncogene, adaptor protein)
- CDK1 (cyclin dependent kinase 1)
- SPRR3 (small proline rich protein 3)
- DLGAP5 (DLG associated protein 5)
- TMEM97 (transmembrane protein 97)
- ATP1B1 (ATPase Na+/K+ transporting subunit beta 1)
- JMJD6 (jumonji domain containing 6, arginine demethylase and lysine hydroxylase)
- CCNA2 (cyclin A2)
- ELAVL1 (ELAV like RNA binding protein 1)
- RGS2 (regulator of G protein signaling 2)
- CANT1 (calcium activated nucleotidase 1)
- RPS11 (ribosomal protein S11)
- TM4SF1 (transmembrane 4 L six family member 1)
- TCN1 (transcobalamin 1)
- PARP2 (poly(ADP-ribose) polymerase 2)
- TLE1 (TLE family member 1, transcriptional corepressor)
- HSPA8 (heat shock protein family A (Hsp70) member 8)
- S100P (S100 calcium binding protein P)
- NKX3-1 (NK3 homeobox 1)
- LDLR (low density lipoprotein receptor)
- FOSL1 (FOS like 1, AP-1 transcription factor subunit)
- AKAP12 (A-kinase anchoring protein 12)
- CDKN3 (cyclin dependent kinase inhibitor 3)
- KRT10 (keratin 10)
- DKK1 (dickkopf Wnt signaling pathway inhibitor 1)
- CUL2 (cullin 2)
- CDC6 (cell division cycle 6)
- SOX9 (SRY-box transcription factor 9)
- SYNCRIP (synaptotagmin binding cytoplasmic RNA interacting protein)
- RNPS1 (RNA binding protein with serine rich domain 1)
- FOXJ3 (forkhead box J3)
- TSC22D1 (TSC22 domain family member 1)
- MAP2K3 (mitogen-activated protein kinase kinase 3)
- CYTL1 (cytokine like 1)
- RPL36AL (ribosomal protein L36a like)
- UBE2I (ubiquitin conjugating enzyme E2 I)
- PHLDA1 (pleckstrin homology like domain family A member 1)
- DAG1 (dystroglycan 1)
- PPP2R2A (protein phosphatase 2 regulatory subunit Balpha)
- KLC1 (kinesin light chain 1)
- NUP98 (nucleoporin 98 and 96 precursor)
- APEX1 (apurinic/apyrimidinic endodeoxyribonuclease 1)
- SUV39H1 (SUV39H1 histone lysine methyltransferase)
- KEAP1 (kelch like ECH associated protein 1)
- TRIM16 (tripartite motif containing 16)
- CAVIN3 (caveolae associated protein 3)
- PBK (PDZ binding kinase)
- NOP56 (NOP56 ribonucleoprotein)
- TBP (TATA-box binding protein)
- KPNA2 (karyopherin subunit alpha 2)
- SMCO4 (single-pass membrane protein with coiled-coil domains 4)
- TOMM70 (translocase of outer mitochondrial membrane 70)
- NNMT (nicotinamide N-methyltransferase)
- TMEM11 (transmembrane protein 11)
- MAFF (MAF bZIP transcription factor F)
- ACBD3 (acyl-CoA binding domain containing 3)
- NET1 (neuroepithelial cell transforming 1)
- UBE2C (ubiquitin conjugating enzyme E2 C)
- ECD (ecdysoneless cell cycle regulator)
- KAT6B (lysine acetyltransferase 6B)
- IMP3 (IMP U3 small nucleolar ribonucleoprotein 3)
- POLE2 (DNA polymerase epsilon 2, accessory subunit)
- JPT1 (Jupiter microtubule associated homolog 1)
- TGFBR2 (transforming growth factor beta receptor 2)
- S100A8 (S100 calcium binding protein A8)
- CBR1 (carbonyl reductase 1)
- DDX39A (DExD-box helicase 39A)
- MTERF3 (mitochondrial transcription termination factor 3)
- CXCL6 (C-X-C motif chemokine ligand 6)
- BHLHE41 (basic helix-loop-helix family member e41)
- FUT8 (fucosyltransferase 8)
- EIF4A3 (eukaryotic translation initiation factor 4A3)
- PWP1 (PWP1 homolog, endonuclein)
- CDC25A (cell division cycle 25A)
- NFKBIA (NFKB inhibitor alpha)
- SPDEF (SAM pointed domain containing ETS transcription factor)
- MCL1 (MCL1 apoptosis regulator, BCL2 family member)
- SLC20A1 (solute carrier family 20 member 1)
- ADORA2B (adenosine A2b receptor)
- FHL2 (four and a half LIM domains 2)
- PRKCD (protein kinase C delta)
- WDR82 (WD repeat domain 82)
- TNC (tenascin C)
- MED6 (mediator complex subunit 6)
- IER3 (immediate early response 3)
- CBR3 (carbonyl reductase 3)
